Gene list: DE-60-SD92_10uM
Species: Homo sapiens
Database: Harmonizome dataset NIBR DRUG-seq U2OS MoA Box Gene Expression Profiles
Description: Dose=10uM, Lamotrigine (Novartis, 3878)
Link: https://pubchem.ncbi.nlm.nih.gov/compound/3878
Set type: drug perturbation
Association: gene-drug perturbation associations by differential expression of gene following drug perturbation
Measurement: gene expression by RNA-seq

Decreased expression (2):
- NFKBIA (NFKB inhibitor alpha)
- MYL6 (myosin light chain 6)
